Organism: Homo sapiens
Source: Enrichr library LINCS L1000 Chem Pert
Set type: genes differentially expressed after treatment with a drug or compound
Resource: https://clue.io/

Up-regulated or higher (30):
ABHD2, ADGRE5, AMDHD2, AOX1, APC2, APEH, BATF, BNC2, BRAP, BRCA2, CACYBP, CASP10, CD164, CHIC2, CIB2, CIZ1, CLTA, CR2, DCAF6, DSG2, EPHA3, GHR, GPATCH1, HNRNPL, ICAM1,
KCNA2, NAXD, NUDT21, PSMA7, PTPRC

Down-regulated or lower (24):
- EIF4E2 (eukaryotic translation initiation factor 4E family member 2)
- COPS8 (COP9 signalosome subunit 8)
- KCND2 (potassium voltage-gated channel subfamily D member 2)
- MTCL1 (microtubule crosslinking factor 1)
- DBR1 (debranching RNA lariats 1)
- IL6ST (interleukin 6 cytokine family signal transducer)
- ASB8 (ankyrin repeat and SOCS box containing 8)
- ASS1 (argininosuccinate synthase 1)
- ARL6IP1 (ARL6 interacting reticulophagy regulator 1)
- NUMA1 (nuclear mitotic apparatus protein 1)
- EN1 (engrailed homeobox 1)
- FBXW10B (F-box and WD repeat domain containing 10B)
- TFAP2A (transcription factor AP-2 alpha)
- GRK5 (G protein-coupled receptor kinase 5)
- ANK2 (ankyrin 2)
- ARHGAP22 (Rho GTPase activating protein 22)
- ITPKC (inositol-trisphosphate 3-kinase C)
- PRDM2 (PR/SET domain 2)
- PPP1R7 (protein phosphatase 1 regulatory subunit 7)
- ARHGAP19 (Rho GTPase activating protein 19)
- CD7 (CD7 molecule)
- OR10J1 (olfactory receptor family 10 subfamily J member 1)
- ARSD (arylsulfatase D)
- RHOV (ras homolog family member V)

Set: CPC014 SKB 24H-s1118-10.0
